# CPC016 HEPG2 6H-methylergometrine maleate-10.0

Organism: Homo sapiens
Source: Enrichr library LINCS L1000 Chem Pert
Set type: genes differentially expressed after treatment with a drug or compound
Resource: https://clue.io/

Up-regulated or higher (53):
- ADA (adenosine deaminase)
- AHCYL2 (adenosylhomocysteinase like 2)
- AHR (aryl hydrocarbon receptor)
- AKAP13 (A-kinase anchoring protein 13)
- ANAPC5 (anaphase promoting complex subunit 5)
- ANXA2P1 (annexin A2 pseudogene 1)
- ANXA2P2 (annexin A2 pseudogene 2)
- ARHGAP32 (Rho GTPase activating protein 32)
- ARHGAP33 (Rho GTPase activating protein 33)
- ASAH1 (N-acylsphingosine amidohydrolase 1)
- ATP6V0E1 (ATPase H+ transporting V0 subunit e1)
- BAHCC1 (BAH domain and coiled-coil containing 1)
- BCL6 (BCL6 transcription repressor)
- CACNA1G (calcium voltage-gated channel subunit alpha1 G)
- CCDC30 (coiled-coil domain containing 30)
- CD40 (CD40 molecule)
- CNOT7 (CCR4-NOT transcription complex subunit 7)
- COCH (cochlin)
- DLEC1 (DLEC1 cilia and flagella associated protein)
- F3 (coagulation factor III, tissue factor)
- FTSJ1 (FtsJ RNA 2'-O-methyltransferase 1)
- GABBR2 (gamma-aminobutyric acid type B receptor subunit 2)
- GCAT (glycine C-acetyltransferase)
- GNB1L (G protein subunit beta 1 like)
- GREM1 (gremlin 1, DAN family BMP antagonist)
- GYG2 (glycogenin 2)
- HAX1 (HCLS1 associated protein X-1)
- HBB (hemoglobin subunit beta)
- HIF1A (hypoxia inducible factor 1 subunit alpha)
- HUS1 (HUS1 checkpoint clamp component)
- IGFALS (insulin like growth factor binding protein acid labile subunit)
- IL17RC (interleukin 17 receptor C)
- IVD (isovaleryl-CoA dehydrogenase)
- KDELR2 (KDEL endoplasmic reticulum protein retention receptor 2)
- KLHL20 (kelch like family member 20)
- KNG1 (kininogen 1)
- LRRC15 (leucine rich repeat containing 15)
- MAT2A (methionine adenosyltransferase 2A)
- MPP3 (MAGUK p55 scaffold protein 3)
- MVB12B (multivesicular body subunit 12B)
- NPR1 (natriuretic peptide receptor 1)
- NPR2 (natriuretic peptide receptor 2)
- NR0B1 (nuclear receptor subfamily 0 group B member 1)
- NRF1 (nuclear respiratory factor 1)
- NRIP3 (nuclear receptor interacting protein 3)
- PDE4DIP (phosphodiesterase 4D interacting protein)
- PDIA5 (protein disulfide isomerase family A member 5)
- PPFIBP2 (PPFIB scaffold protein 2)
- PPP1CA (protein phosphatase 1 catalytic subunit alpha)
- QKI (QKI, KH domain containing RNA binding)
- RTN3 (reticulon 3)
- TM4SF1 (transmembrane 4 L six family member 1)
- ZNF646 (zinc finger protein 646)

Down-regulated or lower (19):
- APMAP (adipocyte plasma membrane associated protein)
- BARX2 (BARX homeobox 2)
- C6orf62 (chromosome 6 open reading frame 62)
- CCL5 (C-C motif chemokine ligand 5)
- CDC14B (cell division cycle 14B)
- CELSR3 (cadherin EGF LAG seven-pass G-type receptor 3)
- DAXX (death domain associated protein)
- DNAJC4 (DnaJ heat shock protein family (Hsp40) member C4)
- ENPP1 (ectonucleotide pyrophosphatase/phosphodiesterase 1)
- FMO2 (flavin containing dimethylaniline monoxygenase 2)
- GAR1 (GAR1 ribonucleoprotein)
- HLA-DRA (major histocompatibility complex, class II, DR alpha)
- HNRNPH2 (heterogeneous nuclear ribonucleoprotein H2)
- ICA1 (islet cell autoantigen 1)
- ITCH (itchy E3 ubiquitin protein ligase)
- MNAT1 (MNAT1 component of CDK activating kinase)
- NALF2 (NALCN channel auxiliary factor 2)
- SDHAF3 (succinate dehydrogenase complex assembly factor 3)
- TMEM230 (transmembrane protein 230)
